# Increased/decreased resistance to virus in Huh-7.5.1-ACE2, Virus: SARS-CoV-2 ( isolate BetaCoV/France/ IDF0372/2020) 0.005 MOI

Organism: Homo sapiens
Source: BioGRID ORCS
Library: CP1663 custom dCas9-VP64-CRISPRa library (Rebendenne, 2022) (CRISPRa, activation, dCAS-VP64_Blast (Zhu, 2021))
Format: Pool, positive and negative selection
Genes scored: 495
Analysis: Log2 Fold Change (L2FC)
Hit criterion: Score.1 (Z-score) > 1.96 OR Score.1 (Z-score) < -1.96
Study: Rebendenne A (2022), PMID 35879413

A secondary CRISPRa activation screen resulting in overexpression of genes was carried out using a custom CRISPRa library (CP1663 )  in Huh-7.5.1-ACE2 cells overexpressing ACE2 exposed to the SARS-CoV-2 isolate BetaCoV/France/IDF0372/2020 .  CRISPRa activation screens identify genes that when overexpressed  result in enriched antiviral gene hits (positive scores) and depleted proviral gene hits (negative scores).

Hits (36):
- ACE2 (angiotensin converting enzyme 2): Z-score -11.7
- TMPRSS2 (transmembrane serine protease 2): Z-score -5.26
- HNF1B (HNF1 homeobox B): Z-score -5.11
- URGCP-MRPS24 (URGCP-MRPS24 readthrough): Z-score -4.44
- URGCP (upregulator of cell proliferation): Z-score -4.44
- FOSL2 (FOS like 2, AP-1 transcription factor subunit): Z-score -4.37
- PRDM1 (PR/SET domain 1): Z-score -4.21
- MYRF (myelin regulatory factor): Z-score -3.9
- PITX1 (paired like homeodomain 1): Z-score -3.81
- CDKN2C (cyclin dependent kinase inhibitor 2C): Z-score -3.44
- MPDZ (multiple PDZ domain crumbs cell polarity complex component): Z-score -3.38
- ANXA2R (annexin A2 receptor): Z-score -2.95
- SLC6A14 (solute carrier family 6 member 14): Z-score -2.76
- RBMS1 (RNA binding motif single stranded interacting protein 1): Z-score -2.7
- RADX (RPA1 related single stranded DNA binding protein, X-linked): Z-score -2.62
- CTSL (cathepsin L): Z-score -2.48
- SCN9A (sodium voltage-gated channel alpha subunit 9): Z-score -2.4
- HELB (DNA helicase B): Z-score -2.36
- KLF4 (KLF transcription factor 4): Z-score -2.35
- KIF18B (kinesin family member 18B): Z-score -2.11
- NKX1-2 (NK1 homeobox 2): Z-score -2.09
- POC1B (POC1 centriolar protein B): Z-score -2.07
- CDKN1C (cyclin dependent kinase inhibitor 1C): Z-score -2.02
- CNOT12 (CCR4-NOT transcription complex subunit 12): Z-score -2
- ZNF462 (zinc finger protein 462): Z-score 1.98
- ATXN7 (ataxin 7): Z-score 2
- WNT10B (Wnt family member 10B): Z-score 2.07
- RAI2 (retinoic acid induced 2): Z-score 2.25
- FUCA1 (alpha-L-fucosidase 1): Z-score 2.45
- CHD3 (chromodomain helicase DNA binding protein 3): Z-score 2.58
- PRR12 (proline rich 12): Z-score 3.04
- SOX9 (SRY-box transcription factor 9): Z-score 3.11
- ZNF217 (zinc finger protein 217): Z-score 3.27
- MAFF (MAF bZIP transcription factor F): Z-score 3.27
- NR4A2 (nuclear receptor subfamily 4 group A member 2): Z-score 3.45
- MEX3B (mex-3 RNA binding family member B): Z-score 4.01

Cells: Huh-7.5.1-ACE2 (Hepatoma Cell Line)
Setup: Virus Exposure, 10 Days, Virus: SARS-CoV-2 ( isolate BetaCoV/France/ IDF0372/2020) 0.005 MOI
Phenotype: response to virus
